Organism: Homo sapiens
Source: CM4AI KOLF21J CRISPRi Gene Perturbation Atlas, Harmonizome

Up-regulated genes (590):
CASS4, ASCL5, SPA17, HMOX2, UBE2L5, NIPBL, TRIM31, RNF39, FIBIN, OR7D2, PCDHA13, ZNF595, OSBP, VIPR2, H1-6, NOTCH2NLA, ZNF431, S100A1, TRAF3IP3, PPARG, PLEKHO1, PCDHB11, PNLIPRP2, SNCB, DUSP19,
ANKDD1A, GALNT14, PRPH, MIXL1, NLRP12, ADSS1, MUC19, HCN4, TAPBP, PRSS21, SRCIN1, CXCL14, NOP10, GNAZ, RRH, CALHM3, HPS4, SLC7A10, NOTCH2, NWD1, AMER2, NRDC, USF3, TMEM255B, EBF1,
VSIG1, GSK3A, CCDC158, GADD45B, RHBDL2, B3GNT9, TM4SF19, GSTM5, BPGM, TSC22D1, ALS2, CD36, CST6, KCTD7, PTAFR, TRMT10A, TMEM266, NCAN, DDX42, ATXN7L3, THNSL2, LAMTOR2, RABGEF1, KLF12, NTSR2,
C11orf91, ZNF221, GLI2, TNK2, TGFBR3L, PKD1L3, DCBLD1, NPIPB7, MUC20, TMEM81, NAT16, GATA3, FRMD4B, PPP1R14C, RSL24D1, TRMT2A, MARCHF3, EFCAB8, NUDT8, LRRC55, SHISA8, SPNS1, ARMC12, DNAJC5G, SNW1,
ANKUB1, ZNF823, ACTG2, SP2, NEK3, ARSA, SPACA9, GSTT2, LRRC38, SLC6A1, RPS27, SDR16C5, RPP38, TELO2, TRMT2B, RDH12, IFI35, PDE6C, SOX7, IL17REL, CEMIP2, EFNA5, KIF13B, ZNF454, DEPDC7,
TLR2, MORN5, GOLGA1, NFATC4, PTRH2, PDZD7, WDR43, TDRD1, INAFM1, FAAH2, UBA52, SLC46A3, DCAF4L1, E2F4, CCL1, ADHFE1, IL6, PCSK1, TMEM45A, SIK1, COL6A3, LOXL2, RPS29, ADPRHL1, RASA4B,
SOX10, SAMD4B, HSCB, AFAP1, ZNF157, BTK, LMO2, GPAT3, RSPH9, FASTKD4, ACTN2, EPM2AIP1, XKR6, RPS16, ACSBG2, BASP1, ENTPD8, TMED6, RPS4X, C5AR1, GTF3C5, TMIGD2, DNAAF19, ANKRD44, ACP7,
FAM124B, EIF2S1, ANKRD45, UTP14A, COPS9, GNB1L, UBE2K, C22orf23, IL32, MYO10, EBP, WNT16, RPL41, TMEM119, LINS1, RPL34, ABCA13, FNDC7, PTPRQ, FBXO48, ZNF99, SLC5A4, SGK2, ADAMTS1, FPR1,
TFR2, PNCK, MEIS2, GJC3, TTC9B, LMX1B, UXS1, DECR2, POLR1H, PRR19, KCNH5, ATP6V0B, LRRD1, SLC8A2, EXOC3L2, BMP8B, TBC1D10B, TMEM11, SLC29A4, ARHGEF37, DRICH1, ANKMY2, WDR26, TPT1, NOS2,
CLIC5, ARHGEF5, TNR, RASL10A, C17orf114, ZNF146, ATP6V0A2, PLSCR2, WBP2NL, INPP5J, RPL27A, PLA2G4B, URB2, HAP1, RNF169, LEF1, RAB15, MRPL36, STXBP5, DHDDS, GRPEL2, PRSS35, OR6A2, E4F1, CCDC177,
SNAPC1, SLC6A17, HBEGF, LOXL4, STAM, SAP25, ZNF804B, RBM44, NPIPA8, ADRA2B, TFPI, CASR, TUBA4A, PPP1R1B, LOC124903233, CERK, WNT4, PTK6, CCK, TBCC, IDO2, EFCAB9, SLC25A17, ZMPSTE24, CCDC63,
FEN1, KRT86, GAL3ST2, OVOL1, FAM163A, ARHGEF3, NR4A2, AOX1, LDLRAD2, PABPC4L, LCN6, NARS2, RPLP0, UBXN11, ACKR3, BCL9, DACT3, NUP62, CEL, YWHAH, SEMA6A, ALKBH2, CPB2, ADRA1D, SLC7A6,
TMPRSS11E, ARL14EPL, ZNF416, LHX2, FAM161B, CYP3A7, P2RX3, SPDYE16, SH2D7, CLEC6A, SVOP, OR51T1, ILDR2, LRRTM1, KIAA2013, ENPP6, PRPF3, TMEM214, RPS20, AMH, SH2D3C, CENPP, SS18, SP5, CLNK,
TNN, UBAC1, MFSD12, LRRC73, SLC7A1, RAB24, SLC6A3, APOA1, ODAD1, CPLX2, USP49, CD177, LDHD, MYOZ2, CBFA2T3, PRSS55, SLC22A7, ADCY10, NIPA2, EEF2, SFN, RNF121, UBN2, FAM194C, RGS8,
CYP2C8, PPIL6, RPS19, CHD4, SPAG6, ESPNL, CEP19, IDI2, NUTM2E, EXTL1, LGI4, CD200R1L, PCDHGA7, SOST, GYPE, PPFIA2, SSTR4, UBXN8, IL1R2, RAP1B, ZNF251, CEBPA, OPN4, OLA1, NFYC,
CLEC5A, NPY5R, PYCR2, NUCLEOLIN, SLC4A9, MNX1, SMIM22, DAW1, RPS21, LIAS, MSL1, GOLGA8B, UQCC3, LRRTM2, MITF, GNMT, TLR5, PADI4, PCDHA11, RPS28, MAGEB17, PANX1, ARHGEF33, NUP50, SLC5A10,
HMGN4, SDC1, ERICH5, NUFIP2, BEAN1, BNC1, ZNF816, CDO1, HCRTR1, SKA3, NCLN, SYT16, STOX2, LOC122526780, PIPOX, ASB2, RHBDD1, AOC2, ARG1, FADS6, TMEM70, THAP5, RYR1, KLHL3, ARSD,
AMY2B, CDH15, SNCG, NTRK1, UQCRFS1, COL11A2, ARL5C, AGTR1, ZNRF3, FTH1, MAPK12, CES2, CCDC83, ANP32A, ATG7, PCDHA1, ID2, TNS4, CARMIL1, EGFL6, ZEB1, DNAH2, RGPD6, SPHK1, TNFSF13,
TBPL2, NR4A3, ARHGAP5, TMPRSS11F, STKLD1, PCDHB6, UFSP1, ADTRP, VPS37D, C1QTNF4, SMIM36, RBM17, RAB3B, TRPM1, FBLN7, LOC124902436, SPATA16, ACIN1, DOCK4, WDR83, RGS22, ZNF649, CPM, ACADL, TINCR,
EEF1A1, ITGA11, DDX23, VXN, TAF1D, TMPRSS6, CLDN23, ZNF841, PAFAH1B2, RPLP2, SERTAD4, CCDC85B, SPINK2, NCK2, RBKS, RBM24, TTC39B, RPS10, GBX1, SDCBP2, PRRG3, RNF212, TNMD, PAX3, NID2,
GLRB, KBTBD8, XYLT2, APOL1, RAB5IF, ITPKB, CLDN9, TIMM8A, SRSF8, STYK1, CERCAM, SPINK4, SLC46A1, CHODL, TAS1R1, SRPRB, MAP6D1, ZNF800, RPRD1A, SERBP1, PUM3, GABRB1, ZNF688, OXCT2, PDE4C,
SLC12A7, ME3, SLC17A6, SYT12, IRAK1, ZNF135, ADGB, SAR1A, WDR93, GPATCH11, FOXI3, SCUBE1, PI15, CCNA1, TRIM68, MTUS2, MNS1, AGAP9, ZSCAN16, SYTL3, CCDC154, VRK2, GDF6, CAMKK2, DYRK3,
POU2F3, LY6G5C, ASS1, PRDM6, HBB, SLC61A1, CFAP107, IGDCC3, ZFAND4, CDHR1, ATP7A, ISLR, CYP7B1, CCDC68, MRPS33, MEA1, SALL4, INPP1, COL6A1, NUTM2G, KTN1, FN1, SMKR1, ZNF804A, H2AC16,
TRIM15, TRIM33, UNC80, VLDLR, THOC3, H2BC8, TGS1, KRT7, TAS2R31, COL17A1, OGFR, AMBP, TTF1, TRPC3, RPL37

Silenced gene: VIRMA
